# CPC005 PC3 6H-vorinostat-10.0

Organism: Homo sapiens
Source: Enrichr library LINCS L1000 Chem Pert
Set type: genes differentially expressed after treatment with a drug or compound
Resource: https://clue.io/

Up-regulated or higher (136):
DNMT3L, PPP2R5D, KCNJ13, CAPG, PTK2B, KAZN, EXOG, DKK3, FBXL12, CHMP4A, AK2, APMAP, CTRB2, DPT, CD4, HSPH1, NRXN3, PGM1, ZNF451, BABAM2, MARF1, CD8B, FERMT2, PRCP, CLEC4A,
OGFRL1, CREG1, DHX38, MELK, DNAH3, EXOC7, ADH5, HLA-DRA, GNAI3, ADD3, HIC2, AVP, ZNF443, CDK17, CHRDL1, NOL3, ARFIP2, IGHM, CCND2, CLCN7, GRK6, ADCK2, KIF18B, EPOR, COCH,
GAPDH, ARID1A, ISOC1, THAP12, CYP2A6, UBE2C, LILRA6, ANGEL2, GABRA6, ATXN10, ATP5MG, LAP3, ATP5PF, PLS1, COPZ2, NOLC1, AGRN, ADGRL4, VCAM1, CCND1, CLINT1, HEMK1, TAF7L, CCDC144A, COPS8,
CAPN9, STAMBP, NOTCH1, TMEM97, GADD45A, GNAI2, MTERF3, POU3F2, DTX2, APOE, RETREG2, DHRS12, KLK13, CEP85, CALCRL, APBB2, HES1, ANGPTL2, MCOLN1, CCKBR, ENDOU, IL16, MVP, GOLGA1, COPS7B,
AHCYL2, ARL4C, DCHS2, COQ8A, LAMA3, ANKRA2, ASIP, ARRB2, CCNA2, FBXO24, AKR1C3, PTPRO, IFNW1, CORO1A, PTPRC, NUDCD3, PAGR1, VWA7, MAP3K4, C2CD2L, ARL6IP4, LHFPL6, MPIG6B, CACNA1D, C6orf62,
CCNA1, DKC1, BCL6, PROS1, COL18A1, HTR5A, AKR1C2, LAMP1, COL1A1, DR1, KAT2B

Down-regulated or lower (89):
- TRIO (trio Rho guanine nucleotide exchange factor)
- DNAJC4 (DnaJ heat shock protein family (Hsp40) member C4)
- RUVBL1 (RuvB like AAA ATPase 1)
- NIPSNAP1 (nipsnap homolog 1)
- ALX3 (ALX homeobox 3)
- SH3BP5 (SH3 domain binding protein 5)
- STAT5B (signal transducer and activator of transcription 5B)
- IMPG1 (interphotoreceptor matrix proteoglycan 1)
- ESR2 (estrogen receptor 2)
- KNG1 (kininogen 1)
- NUP133 (nucleoporin 133)
- CLEC7A (C-type lectin domain containing 7A)
- PRDX6 (peroxiredoxin 6)
- CCNB2 (cyclin B2)
- HS3ST3A1 (heparan sulfate-glucosamine 3-sulfotransferase 3A1)
- LYRM1 (LYR motif containing 1)
- PRKAR1B (protein kinase cAMP-dependent type I regulatory subunit beta)
- DAXX (death domain associated protein)
- ARL3 (ARF like GTPase 3)
- ADM (adrenomedullin)
- PCM1 (pericentriolar material 1)
- CLIC3 (CLIC family member 3)
- FGA (fibrinogen alpha chain)
- METRN (meteorin, glial cell differentiation regulator)
- H3C8 (H3 clustered histone 8)
- NRAS (NRAS proto-oncogene, GTPase)
- RECK (reversion inducing cysteine rich protein with kazal motifs)
- EED (embryonic ectoderm development)
- ACVR1 (activin A receptor type 1)
- DMAC2L (distal membrane arm assembly component 2 like)
- ARHGEF40 (Rho guanine nucleotide exchange factor 40)
- ARHGAP32 (Rho GTPase activating protein 32)
- APOBEC3G (apolipoprotein B mRNA editing enzyme catalytic subunit 3G)
- PSMD2 (proteasome 26S subunit ubiquitin receptor, non-ATPase 2)
- CEP76 (centrosomal protein 76)
- BCHE (butyrylcholinesterase)
- ATP6V0E2 (ATPase H+ transporting V0 subunit e2)
- EIF5A (eukaryotic translation initiation factor 5A)
- KIF14 (kinesin family member 14)
- ASMT (acetylserotonin O-methyltransferase)
- TRMT5 (tRNA methyltransferase 5)
- CROCC (ciliary rootlet coiled-coil, rootletin)
- NUSAP1 (nucleolar and spindle associated protein 1)
- GIP (gastric inhibitory polypeptide)
- RPN1 (ribophorin I)
- CADM4 (cell adhesion molecule 4)
- HLA-DMA (major histocompatibility complex, class II, DM alpha)
- DDX3X (DEAD-box helicase 3 X-linked)
- TDRD3 (tudor domain containing 3)
- CCHCR1 (coiled-coil alpha-helical rod protein 1)
- LINC01565 (long independently transcribed non-coding RNA 1565)
- ARHGAP25 (Rho GTPase activating protein 25)
- DEGS1 (delta 4-desaturase, sphingolipid 1)
- MAPKAPK2 (MAPK activated protein kinase 2)
- DKK3 (dickkopf Wnt signaling pathway inhibitor 3)
- KNL1 (kinetochore scaffold 1)
- ARIH2 (ariadne RBR E3 ubiquitin protein ligase 2)
- RFX5 (regulatory factor X5)
- CACNA1G (calcium voltage-gated channel subunit alpha1 G)
- ZNF232 (zinc finger protein 232)
- S100A13 (S100 calcium binding protein A13)
- FHL2 (four and a half LIM domains 2)
- ELK4 (ETS transcription factor ELK4)
- BMP7 (bone morphogenetic protein 7)
- ELAVL1 (ELAV like RNA binding protein 1)
- GUF1 (GTP binding elongation factor GUF1)
- ARHGAP33 (Rho GTPase activating protein 33)
- CHD3 (chromodomain helicase DNA binding protein 3)
- JMJD6 (jumonji domain containing 6, arginine demethylase and lysine hydroxylase)
- EIF4A1 (eukaryotic translation initiation factor 4A1)
- CISD1 (CDGSH iron sulfur domain 1)
- H2AC8 (H2A clustered histone 8)
- ELF5 (E74 like ETS transcription factor 5)
- AASDHPPT (aminoadipate-semialdehyde dehydrogenase-phosphopantetheinyl transferase)
- PRR15L (proline rich 15 like)
- HROB (homologous recombination factor with OB-fold)
- TMCO1 (transmembrane and coiled-coil domains 1)
- BABAM2 (BRISC and BRCA1 A complex member 2)
- TUBB6 (tubulin beta 6 class V)
- CASP3 (caspase 3)
- DDR1 (discoidin domain receptor tyrosine kinase 1)
- FAT1 (FAT atypical cadherin 1)
- CYP1A1 (cytochrome P450 family 1 subfamily A member 1)
- INTS15 (integrator complex subunit 15)
- ASGR1 (asialoglycoprotein receptor 1)
- BHLHE40 (basic helix-loop-helix family member e40)
- GNPDA1 (glucosamine-6-phosphate deaminase 1)
- NUS1P3 (NUS1 pseudogene 3)
- FOXG1 (forkhead box G1)
